BRD-K73319509_-666_HEPG2_6.0_h_40.0_um
Homo sapiens, Harmonizome dataset LINCS L1000 CMAP Signatures of Differentially Expressed Genes for Small Molecules

Set type: small molecule perturbation
Association: gene-small molecule associations by differential expression of gene following small molecule perturbation
Measurement: gene expression by L1000 assay

Increased expression (39):
- ANPEP (alanyl aminopeptidase, membrane)
- BMP4 (bone morphogenetic protein 4)
- CA2 (carbonic anhydrase 2)
- CAPN2 (calpain 2)
- CCR2 (C-C motif chemokine receptor 2)
- CLIC5 (CLIC family member 5)
- DNAJA3 (DnaJ heat shock protein family (Hsp40) member A3)
- EGFL6 (EGF like domain multiple 6)
- ELP1 (elongator acetyltransferase complex subunit 1)
- ENPP2 (ectonucleotide pyrophosphatase/phosphodiesterase 2)
- EPAS1 (endothelial PAS domain protein 1)
- FMO3 (flavin containing dimethylaniline monoxygenase 3)
- FRY (FRY microtubule binding protein)
- GABRE (gamma-aminobutyric acid type A receptor subunit epsilon)
- GATA6 (GATA binding protein 6)
- GREM1 (gremlin 1, DAN family BMP antagonist)
- GSTA1 (glutathione S-transferase alpha 1)
- H1-2 (H1.2 linker histone, cluster member)
- IGFBP2 (insulin like growth factor binding protein 2)
- IL13RA1 (interleukin 13 receptor subunit alpha 1)
- IPO13 (importin 13)
- LPAR6 (lysophosphatidic acid receptor 6)
- MTSS1 (MTSS I-BAR domain containing 1)
- MYO1D (myosin ID)
- NEB (nebulin)
- NMU (neuromedin U)
- ORC1 (origin recognition complex subunit 1)
- PPOX (protoporphyrinogen oxidase)
- RAPGEF5 (Rap guanine nucleotide exchange factor 5)
- RGCC (regulator of cell cycle)
- RRM2 (ribonucleotide reductase regulatory subunit M2)
- SHB (SH2 domain containing adaptor protein B)
- SLC6A8 (solute carrier family 6 member 8)
- SLCO3A1 (solute carrier organic anion transporter family member 3A1)
- SULF1 (sulfatase 1)
- TNFRSF21 (TNF receptor superfamily member 21)
- TNFSF10 (TNF superfamily member 10)
- TRIB2 (tribbles pseudokinase 2)
- TRIM2 (tripartite motif containing 2)

Decreased expression (30):
- ANXA3 (annexin A3)
- TFPI (tissue factor pathway inhibitor)
- SCRG1 (stimulator of chondrogenesis 1)
- PLAT (plasminogen activator, tissue type)
- MARCKS (myristoylated alanine rich protein kinase C substrate)
- NFIB (nuclear factor I B)
- CSRP1 (cysteine and glycine rich protein 1)
- LAPTM5 (lysosomal protein transmembrane 5)
- STOM (stomatin)
- DLD (dihydrolipoamide dehydrogenase)
- CALD1 (caldesmon 1)
- PSAT1 (phosphoserine aminotransferase 1)
- BEX1 (brain expressed X-linked 1)
- BASP1 (brain abundant membrane attached signal protein 1)
- PEBP1 (phosphatidylethanolamine binding protein 1)
- SLPI (secretory leukocyte peptidase inhibitor)
- CXCL14 (C-X-C motif chemokine ligand 14)
- ACTN1 (actinin alpha 1)
- CD24 (CD24 molecule)
- CDC42 (cell division cycle 42)
- PON2 (paraoxonase 2)
- G3BP1 (G3BP stress granule assembly factor 1)
- SLC25A13 (solute carrier family 25 member 13)
- NR1D2 (nuclear receptor subfamily 1 group D member 2)
- GPM6B (glycoprotein M6B)
- CDKN1B (cyclin dependent kinase inhibitor 1B)
- SPINT2 (serine peptidase inhibitor, Kunitz type 2)
- RNASET2 (ribonuclease T2)
- LAPTM4B (lysosomal protein transmembrane 4 beta)
- MATN2 (matrilin 2)
